Gene list: MGS974 Murine age9wk heart CHIP KO v WT GSE59672
Species: Mus musculus
Database: Enrichr library SysMyo Muscle Gene Sets
Study: GSE59672
Set type: genes differentially expressed in disease samples or models against controls
Resource: http://sys-myo.rhcloud.com/

Down-regulated or lower (93):
2310010J17Rik, 2310047D07Rik, 4930481A15Rik, Actr3b, Aldob, Alox5, Antkmt, Arhgap20, Arhgap9, Bach2, Blcap, Cacna1s, Celsr1, Cep128, Cngb3, Cnksr1, Cnksr3, Cpeb3, Cradd, Crbn, Csrp3, Cyp26b1, Dalrd3, Ddx59, Ech1,
Eif4e, Fkbp10, Glrx2, Gnb3, Gnmt, Gramd1b, Gsta3, Hint3, Hnrnpd, Hsbp1l1, Hspb6, Ift81, Igdcc4, Igkv4-57, Klhdc1, Lipe, Lrrc2, Lrrc4b, Man2c1, Mboat2, Mitf, Mknk2, Mpv17, Myh7b, Myo5b,
Myom3, Myot, Ofd1, Optn, P3h4, Pabir2, Pacs1, Parp4, Pkp2, Plin3, Ppm1b, Ppp1r13l, Ppp1r3g, Prox1, Rab11fip5, Retreg1, Ric8b, Rnf114, Rom1, Rorc, Rpl3l, Rxrg, Serpinb6b, Sh3bp5, Sh3rf2,
Shld1, Slc25a34, Snai3, Srp68, Sugp1, Supt5, Tacc2, Tesc, Tfap4, Thbs2, Trim24, Trim54, Tspan7, Tuba4a, Txlnb, Usp11, Zfp512, Znhit6
